SCH-442416
Homo sapiens, Enrichr library LINCS L1000 Chem Pert Consensus Sigs

Set type: genes differentially expressed after treatment with a drug or compound
Resource: https://maayanlab.cloud/sigcom-lincs/#/Download

Up-regulated or higher (248):
RAB40B, JMJD6, PGGHG, CD2, SIGMAR1, CYB5A, IL2RG, HK2, STEAP1, COL1A2, IKBKE, AUTS2, FGFR3, SYNGR3, GAS1, ATP9A, RNF130, GIMAP4, MXRA7, DYNC2H1, TSPAN6, ATP2B4, CXCL10, PRKD1, DROSHA,
MAGEA3, CHL1, UGT2B17, PCYOX1L, MAGEA12, HOPX, HEATR1, FOCAD, PDE4D, FCGBP, CEACAM5, CXCL13, MSLN, RAB8A, R3HDM1, HAT1, ALDH2, KIAA0753, AGK, IL1B, CHI3L1, SATB2, GZMH, COL6A3, CPT1A,
CKB, COMT, MAGEA4, PCK1, SHB, CRYZL1, ERAP1, SPTSSA, ZBTB16, MAST4, SULF1, AK2, GLO1, CHP1, SRR, DHRS1, LYPD1, IGFBP5, LGALS3BP, NME3, SNAPC3, FLRT2, BARD1, SLC26A2, JUP,
DNAJA3, MDC1, ME2, SIRT3, IL7R, CANT1, SMAD1, NFIB, SELENBP1, PDGFRA, SFTPA2, CAST, RNF167, PRKCI, ITPR1, AFF1, KRT20, TRAPPC3, PWWP3A, MRPL40, TCF21, CYBB, BGN, APOO, PPP3CA,
MT1H, SORL1, MCCC2, ERLIN2, STT3A, ACVR1, UXS1, CEACAM6, CAV1, GALNT7, NEBL, SFTPD, EIF5A, KRT18, ATP6V1D, DHCR24, CXCL9, MYOF, SLC22A1, EPHX2, GCAT, PDIA4, CTBS, HSD17B8, ITGAE,
KRT15, ACOX2, ACOT13, GASK1B, ASMTL, STAB1, GRAMD1C, ACOX1, BMP2, ALG6, COL9A2, GALNT1, PRUNE2, FN1, SLC25A12, AQP3, HMGCS2, FDX1, ABCC4, FGFR1, NRGN, C1R, ROGDI, MAGEA1, ROBO1,
PLGRKT, TBC1D31, MAOA, CEACAM7, RABEPK, TSPAN8, SCNN1A, HLA-DQA1, CD3D, ACVR1B, ELF3, NR4A2, CCL5, ITM2C, PSMF1, MYH10, CACNA2D2, DGLUCY, TACC2, MT1F, FOLR1, GALNT10, HOXA1, LDHB, PTPRCAP,
GMFG, MMP12, SLC2A4RG, ITM2A, CORO1A, MUC5B, CTNND1, LMO3, TRIM13, FGFR4, SLC35F2, TCF3, COL5A2, ALDH3A2, TNFSF13, PLBD1, SIRT5, MIIP, SVIL, CIAO3, TNFSF4, ACO1, PIEZO1, ASH2L, MT1X,
MT1G, MRTFB, PPP1R3C, BCL11B, TBCD, ARHGEF6, SQOR, PER2, PBX3, CRYM, ATP2A3, HLA-B, SERTAD3, GZMK, CETN2, GZMA, WNT5A, PER1, CD9, ZNF185, PYCR1, CASP2, TDO2, TMEM9B, RXRA,
CLCA1, ID3, ID1, EPN2, HLA-DPA1, PTCH1, ANKFY1, LARS2, PSIP1, CDKN2A, MCUR1, PGD, PAPSS1, VWA8, MACF1, CAPN2, PRKCA, MT1HL1, HMG20B, LRIG1, MAGEA6, RANBP9, FAM111A

Down-regulated or lower (246):
MAP4K5, MCOLN1, SERPINB2, PRDX2, MS4A6A, MMP10, PHACTR1, GABRP, DCK, CPM, CALML5, FIS1, DNASE1L3, MYBPC1, DST, QKI, LYN, ABCB1, AMIGO2, ADAM28, OSBPL8, PDGFD, CALB1, MAP4K4, QPRT,
PLCL2, PNMA8A, RGS5, NCOA3, BACH1, GATM, PSMD6, NFASC, MMP7, PPP1R15A, COX17, CCDC88A, LAMC2, LAMP5, IRF8, LYZ, HERPUD1, CHGA, ETS1, YME1L1, HBE1, LPAR1, PNMA1, CSTA, GOLGA4,
CXCL8, SCD5, PGC, TCTA, NRBF2, CD209, KLK10, TGFBI, NBN, DUSP5, CLC, KRT23, VAT1, PPARD, PTPN12, CCN3, KLF6, HPGD, SERPINA5, IER5, MBP, CAPN3, HSPA6, HDAC9, TEX10,
MAP7, ZBTB18, AKT3, RGS13, CDC20, ATP1A2, RBP1, F3, SELENOP, PLA1A, CPVL, PROM1, INSM1, EIF4G1, CHFR, CYP1B1, IGFBP6, MGLL, SCD, GLS, VCAM1, MS4A1, F5, RIN3, S100A12,
RAB38, BCL2A1, REV3L, KRT14, FEZ1, RHOBTB3, FBXO11, S100A9, AHR, CEP170, S100A8, ANK2, AGT, ENPP2, CKS2, LXN, C1D, PLK2, PAN2, ZDHHC6, DCLK1, PPA1, HMGA1, VTCN1, SWAP70,
SFRP1, MATN2, GRAMD2B, CST6, BASP1, ILK, PRC1, ARID4B, ARMCX1, PKM, KLK5, LTF, KLC2, MDFIC, HBB, HNRNPH2, CXCL12, CXCL14, APOC1, RNASE1, PITRM1, EEF1A2, PCLAF, CRYAB, GNG10,
ANXA3, AZIN1, PRKD3, DKK1, RAD23B, NOTCH1, FKBP1B, UFM1, CXCL5, SERPINB5, HS3ST2, NTRK2, CDKN2AIP, GALNT14, AGTR1, PEA15, SLC6A14, CRK, JMJD1C, MYL12B, UGCG, STAM, QPCT, SST, MAP3K8,
LMO2, VCPKMT, TIMP3, GPATCH8, MFAP5, SERPINF1, RARRES1, CAP1, AKR1B1, CHST15, MAPK6, S100P, MAB21L1, ZNF468, TCF4, TFAP2A, SRC, ANGPTL2, SDCBP, KRT81, ALCAM, CDV3, RIMS2, DDX39A, GALNT6,
GTPBP8, ISL1, RUFY3, STK26, BIRC3, CTSH, THOC7, CDK6, MMD, UCP2, GDF15, CLIC4, APOD, TCN1, TIAL1, BHLHE41, PELI1, IDI1, MARCKSL1, IL17RB, MARCKS, PTGS2, RAB7A, ARHGAP29, UBE2E1,
DNAJB9, FABP7, RTN2, NEFM, HSPA1A, RGS2, PLIN2, RASSF2, TBX3, STMN2, CXCL1, PTEN, GPX3, SCG5, TMSB15A, CLEC3B, IER3, HSPB8, PHLDA1, STX3, KLK11
